ADM2
Homo sapiens, Harmonizome dataset CM4AI KOLF21J CRISPRi Gene Perturbation Atlas

adrenomedullin 2. This gene encodes a protein which is a member of the calcitonin-related hormones. The encoded protein is involved in maintaining homeostasis in many tissues, acting via CRLR/RAMP receptor (calcitonin receptor-like receptor/receptor activity-modifying protein) complexes. Multiple alternatively spliced variants, encoding the same protein, have been identified. [provided by RefSeq, Dec 2011] (NCBI Entrez Gene Database, 79924)

Set type: gene perturbation
Association: gene-gene perturbation associations by differential expression of gene A following perturbation of gene B
Measurement: gene expression by RNA-seq

Increased expression (257):
LY6G6D, TUBA3D, TBXT, SLC22A24, ABCA9, OSGIN1, CDHR4, ITGBL1, RSAD2, ALPK2, LST1, HIGD2B, COXFA4L3, GOLGA8T, CHRM1, PRSS21, PDF, TBX10, S100P, TMPRSS15, CYP4B1, GPR85, PCK1, MROH2A, GPD1,
RHOJ, IRX1, RNASE9, CD180, VCX3A, OR4E2, NRSN1, PRG3, CLCA1, WFDC10A, TMEM176B, PIK3R6, OR10G4, HNF1A, PSMA8, LBHD1, FRMPD1, PADI6, TAS2R41, ANGPTL6, VSIG8, KCNK18, UGT2A1, SOAT2, GPBAR1,
FGF7, SLFN14, TNNI2, OR2B6, NXPE2, PNMA5, TNFRSF19, CDKN2B, DAO, LIPF, VWA5B2, HNF4A, LOX, GJA3, FAM90A26, SLFN11, NYAP2, PLEK, SLC22A10, SPINT3, BSX, KRT78, IL2RA, SLC39A12, SULT6B1,
ACY3, SPACA3, MYOC, PIWIL1, LBX2, MYH13, NOTUM, C9orf152, OR1L8, GOLGA7B, S1PR4, BHLHA9, NEUROG3, NPIPA8, MEP1A, DEFB107B, TEX12, DYNLT4, MUC7, MPIG6B, H2AB3, SPEF1, ITGB3, ZC3H12D, ABCC12,
RNF227, MS4A7, LOC102723971, CCDC198, RNF225, RAB40AL, PLA1A, C8orf89, KLK15, AGAP2, B4GALNT2, SERPINB5, SERPINB3, SERPINB8, KCNA2, IL27, C17orf113, LOC114841035, TACSTD2, TRIM75, SLC25A31, CDH17, NR5A1, INSM1, CTSW,
GARIN6, H2BW2, SLC38A3, DCT, VWA3A, SERPINA6, LY6K, HR, IQCF1, ANO3, VAX2, NXNL1, LRTM2, SRGN, EBF2, ERMN, CMTM5, TSPAN1, POU3F3, ADRB3, ALOX5AP, TBC1D26, PRSS57, PRSS55, SCGB1A1,
HHLA2, RD3, F2RL3, RAX2, APOC2, MCHR2, POU2AF1, YIPF7, GBP6, EVPLL, IFITM5, TAS2R50, ALX4, ZNF548, CXCR6, NANOGNB, VN1R2, INIP, DDX3X, CCER2, PIH1D2, TMEM121, SLC6A11, PCDHA11, VWC2L,
BEAN1, PLOD2, NUP85, AJM1, CDK20, SLITRK1, PRKDC, DMRTA1, C8orf48, CXCL12, ITGAL, TMEM184B, TMEM97, PLTP, TEX14, PACSIN3, DNAH6, G3BP2, MYORG, WDR64, EPN3, KIF1C-AS1, EMP1, SPNS2, SLC46A3,
HDHD3, SAYSD1, GNAS, BUD31, ARF1, SH3BP4, FLNA, SLC25A53, MYNN, ABRAXAS2, MARK3, SFRP2, PLEK2, SELENOW, OLFML2B, ZNF439, PI4KB, CDKL1, CENPH, CSRNP2, LTBP3, PKM, SAXO5, ZNF227, MSC,
CBX5, COX15, LTV1, ZNF646, CLIC5, SLC3A2, ZNF836, ZNF394, CCDC9, MTX2, BBX, SLC26A5, C5AR1, GALM, POLI, DCAF4, REXO1, DCLK3, CDKN2AIP, PIK3CA, WWP2, MXD4, HMGCR, PSMB4, EWSR1,
TMEM231, CA10, ECHS1, WDR88, AP2M1, SCART1, DIP2B

Decreased expression (116):
PRPH2 CDKL4 PROC IL23A SLA2 DUSP9 TMEM171 LYNX1 PPP1R3G SBSN TRIM77 PDCD1 ZMYND15 KCNC2 KHDC1L GJD2 TUBB8 SOX18 SPINK14 RFESD TAS2R19 UCN CHRNB3 SYCP1 RGPD4
ZNF436 SLC10A4 MR1 C10orf105 IHO1 OTOA AKAP14 SMLR1 SIGLEC15 SFRP5 FAM209A CDH12 TAF7L OR56A3 EFCAB9 ST8SIA4 RIMS3 CPXM1 IFNGR1 ATN1 SDC4 ST3GAL3 C3orf62 CAPN13 GABRA1
THBS4 SPAG4 PGM2L1 FSD1L TSPAN15 SLC22A8 REC114 BTG4 UPK1B CDC37 WDR19 ANKIB1 ADAMTSL4 GDPD1 GNL3L PCDHGA9 SUSD2 CFAP58 OR14A16 PCGF1 EDIL3 GPR141 RGPD6 PPM1B ALG14
TUBA4B POLR1A TOPBP1 TP63 SMTNL1 MORC3 ZMPSTE24 FCHSD2 PPP1R21 RXFP1 RABEP2 BSN ZNF883 PLPPR5 PRC1 DYNC2I1 LRRC2 STOML1 SPATA18 FBXO3 NLK PSMC3IP HNRNPDL GRM5 TNKS
ASXL3 PTPRR OLFML2A PELO SUV39H1 HIBADH LRRTM1 PRXL2B ASIC2 RASSF4 SDHAF4 PRDM4 H3C6 FGFR1 VPS26C CENPK
